# CRCGN015_HEPG2_48H:P20

Organism: Homo sapiens
Source: Harmonizome dataset Carcinogenome Chemical Perturbation Carcinogenicity Signatures
Set type: small molecule perturbation
Association: gene-small molecule perturbation associations by differential expression of gene following small molecule perturbation
Measurement: gene expression by L1000 assay

spironolactone 33.72 um perturbation at 48 h in HEPG2 (Carcinogenome)

Increased expression (83):
- H2BC12 (H2B clustered histone 12)
- XPNPEP1 (X-prolyl aminopeptidase 1)
- ANKRD10 (ankyrin repeat domain 10)
- LSG1 (large 60S subunit nuclear export GTPase 1)
- SMNDC1 (survival motor neuron domain containing 1)
- H2AC6 (H2A clustered histone 6)
- CHN1 (chimerin 1)
- DNMT3A (DNA methyltransferase 3 alpha)
- ANAPC2 (anaphase promoting complex subunit 2)
- SESN1 (sestrin 1)
- ITFG1 (integrin alpha FG-GAP repeat containing 1)
- TFB2M (transcription factor B2, mitochondrial)
- XPC (XPC complex subunit, DNA damage recognition and repair factor)
- ICAM1 (intercellular adhesion molecule 1)
- ABCF3 (ATP binding cassette subfamily F member 3)
- HLA-DRB4 (major histocompatibility complex, class II, DR beta 4)
- SYF2 (SYF2 pre-mRNA splicing factor)
- GOLM1 (golgi membrane protein 1)
- GPATCH1 (G-patch domain containing 1)
- HYOU1 (hypoxia up-regulated 1)
- MAPKBP1 (mitogen-activated protein kinase binding protein 1)
- CEBPZ (CCAAT enhancer binding protein zeta)
- URGCP (upregulator of cell proliferation)
- SH3BP5 (SH3 domain binding protein 5)
- ILK (integrin linked kinase)
- CLPX (caseinolytic mitochondrial matrix peptidase chaperone subunit X)
- ATP1B1 (ATPase Na+/K+ transporting subunit beta 1)
- ADAMTSL2 (ADAMTS like 2)
- RNASE7 (ribonuclease A family member 7)
- CDPF1 (cysteine rich DPF motif domain containing 1)
- RAP1GAP2 (RAP1 GTPase activating protein 2)
- NAPSA (napsin A aspartic peptidase)
- LSR (lipolysis stimulated lipoprotein receptor)
- AP1G1 (adaptor related protein complex 1 subunit gamma 1)
- CDK9 (cyclin dependent kinase 9)
- TMEM50A (transmembrane protein 50A)
- SAFB (scaffold attachment factor B)
- SDF4 (stromal cell derived factor 4)
- SRSF4 (serine and arginine rich splicing factor 4)
- AHCTF1 (AT-hook containing transcription factor 1)
- PIK3C3 (phosphatidylinositol 3-kinase catalytic subunit type 3)
- TP53 (tumor protein p53)
- THOC1 (THO complex subunit 1)
- SAFB2 (scaffold attachment factor B2)
- UTP6 (UTP6 small subunit processome component)
- MGRN1 (mahogunin ring finger 1)
- SUPT6H (SPT6 homolog, histone chaperone and transcription elongation factor)
- SH3TC1 (SH3 domain and tetratricopeptide repeats 1)
- FPGS (folylpolyglutamate synthase)
- NPTN (neuroplastin)
- NUDT9 (nudix hydrolase 9)
- SIN3B (SIN3 transcription regulator family member B)
- RANBP10 (RAN binding protein 10)
- RAB30 (RAB30, member RAS oncogene family)
- RRN3 (RNA polymerase I transcription factor RRN3)
- TNFRSF10C (TNF receptor superfamily member 10c)
- SLC1A3 (solute carrier family 1 member 3)
- ATP6V0D1 (ATPase H+ transporting V0 subunit d1)
- PIK3C2A (phosphatidylinositol-4-phosphate 3-kinase catalytic subunit type 2 alpha)
- NOL8 (nucleolar protein 8)
- ITGA5 (integrin subunit alpha 5)
- ZNF451 (zinc finger protein 451)
- P2RY10 (P2Y receptor family member 10)
- SNX2 (sorting nexin 2)
- PRPF3 (pre-mRNA processing factor 3)
- SPHK2 (sphingosine kinase 2)
- GTF3C1 (general transcription factor IIIC subunit 1)
- CCDC28A (coiled-coil domain containing 28A)
- MXD1 (MAX dimerization protein 1)
- ARID5B (AT-rich interaction domain 5B)
- TARS1 (threonyl-tRNA synthetase 1)
- ZNF559-ZNF177 (ZNF559-ZNF177 readthrough)
- CDC40 (cell division cycle 40)
- BIN3 (bridging integrator 3)
- SPAG1 (sperm associated antigen 1)
- ERO1B (endoplasmic reticulum oxidoreductase 1 beta)
- SPATA20 (spermatogenesis associated 20)
- GPATCH2 (G-patch domain containing 2)
- GTF2F1 (general transcription factor IIF subunit 1)
- ZYX (zyxin)
- PDCD6IP (programmed cell death 6 interacting protein)
- ACTN4 (actinin alpha 4)
- DYSF (dysferlin)

Decreased expression (108):
- CDC45 (cell division cycle 45)
- TM9SF3 (transmembrane 9 superfamily member 3)
- FTL (ferritin light chain)
- SNX7 (sorting nexin 7)
- DMAC2L (distal membrane arm assembly component 2 like)
- TSPAN4 (tetraspanin 4)
- MIS18A (MIS18 kinetochore protein A)
- CXADR (CXADR cell adhesion molecule)
- OIP5 (Opa interacting protein 5)
- CDC25B (cell division cycle 25B)
- NUCB2 (nucleobindin 2)
- PEX26 (peroxisomal biogenesis factor 26)
- ITGB1BP1 (integrin subunit beta 1 binding protein 1)
- ABCB6 (ATP binding cassette subfamily B member 6 (LAN blood group))
- PYCR1 (pyrroline-5-carboxylate reductase 1)
- STUB1 (STIP1 homology and U-box containing protein 1)
- BNIP3 (BCL2 interacting protein 3)
- EIF5 (eukaryotic translation initiation factor 5)
- TEDC2 (tubulin epsilon and delta complex 2)
- KIF4A (kinesin family member 4A)
- PCBD1 (pterin-4 alpha-carbinolamine dehydratase 1)
- STAMBP (STAM binding protein)
- NCAPG2 (non-SMC condensin II complex subunit G2)
- TK1 (thymidine kinase 1)
- MYBL2 (MYB proto-oncogene like 2)
- DENR (density regulated re-initiation and release factor)
- FANCI (FA complementation group I)
- NUCKS1 (nuclear casein kinase and cyclin dependent kinase substrate 1)
- PCCB (propionyl-CoA carboxylase subunit beta)
- PLEKHJ1 (pleckstrin homology domain containing J1)
- ASF1B (anti-silencing function 1B histone chaperone)
- CZIB (CXXC motif containing zinc binding protein)
- HJURP (Holliday junction recognition protein)
- NLRP4 (NLR family pyrin domain containing 4)
- AACS (acetoacetyl-CoA synthetase)
- KNTC1 (kinetochore associated 1)
- MRPS16 (mitochondrial ribosomal protein S16)
- KIFC1 (kinesin family member C1)
- SLC37A4 (solute carrier family 37 member 4)
- NT5DC2 (5'-nucleotidase domain containing 2)
- KIF14 (kinesin family member 14)
- VTI1B (vesicle transport through interaction with t-SNAREs 1B)
- HADH (hydroxyacyl-CoA dehydrogenase)
- KIF20A (kinesin family member 20A)
- AURKB (aurora kinase B)
- ATP5IF1 (ATP synthase inhibitory factor subunit 1)
- REXO5 (RNA exonuclease 5)
- ELOVL6 (ELOVL fatty acid elongase 6)
- MCM3 (minichromosome maintenance complex component 3)
- ANXA5 (annexin A5)
- ARPC1A (actin related protein 2/3 complex subunit 1A)
- LDHC (lactate dehydrogenase C)
- VRK1 (VRK serine/threonine kinase 1)
- PSMD10 (proteasome 26S subunit, non-ATPase 10)
- RACGAP1 (Rac GTPase activating protein 1)
- CDCA8 (cell division cycle associated 8)
- UBE2C (ubiquitin conjugating enzyme E2 C)
- CENPE (centromere protein E)
- SNX15 (sorting nexin 15)
- POLK (DNA polymerase kappa)
- GINS1 (GINS complex subunit 1)
- MTCH2 (mitochondrial carrier 2)
- IGF1 (insulin like growth factor 1)
- STMN1 (stathmin 1)
- ZWINT (ZW10 interacting kinetochore protein)
- DUT (deoxyuridine triphosphatase)
- RBMX (RNA binding motif protein X-linked)
- IMPDH2 (inosine monophosphate dehydrogenase 2)
- MNAT1 (MNAT1 component of CDK activating kinase)
- AP5S1 (adaptor related protein complex 5 subunit sigma 1)
- CENPI (centromere protein I)
- MCUB (mitochondrial calcium uniporter dominant negative subunit beta)
- ARPC3 (actin related protein 2/3 complex subunit 3)
- ARHGAP19 (Rho GTPase activating protein 19)
- CCNA2 (cyclin A2)
- NUDT1 (nudix hydrolase 1)
- BOLA1 (bolA family member 1)
- ASPM (assembly factor for spindle microtubules)
- CENPM (centromere protein M)
- HELLS (helicase, lymphoid specific)
- PSMB5 (proteasome 20S subunit beta 5)
- MAPK1IP1L (mitogen-activated protein kinase 1 interacting protein 1 like)
- SPAG4 (sperm associated antigen 4)
- CEP55 (centrosomal protein 55)
- FOXM1 (forkhead box M1)
- DHFR (dihydrofolate reductase)
- TUBA1B (tubulin alpha 1b)
- MTERF3 (mitochondrial transcription termination factor 3)
- RFXANK (regulatory factor X associated ankyrin containing protein)
- DTYMK (deoxythymidylate kinase)
- CCNB2 (cyclin B2)
- UBR7 (ubiquitin protein ligase E3 component n-recognin 7)
- ACTR1B (actin related protein 1B)
- BLOC1S1 (biogenesis of lysosomal organelles complex 1 subunit 1)
- GGCT (gamma-glutamylcyclotransferase)
- CGREF1 (cell growth regulator with EF-hand domain 1)
- GJB1 (gap junction protein beta 1)
- TMEM14B (transmembrane protein 14B)
- ARF5 (ARF GTPase 5)
- ABL1 (ABL proto-oncogene 1, non-receptor tyrosine kinase)
- GOLGA3 (golgin A3)
- BRCA1 (BRCA1 DNA repair associated)
- HMBS (hydroxymethylbilane synthase)
- SSR2 (signal sequence receptor subunit 2)
- GSTZ1 (glutathione S-transferase zeta 1)
- DNAJC9 (DnaJ heat shock protein family (Hsp40) member C9)
- MCM6 (minichromosome maintenance complex component 6)
- STIL (STIL centriolar assembly protein)
